Organism: Mus musculus (genes given as human orthologs)
Source: ChEA3 benchmark signatures
Content: genes that go up after a single transcription factor is knocked out, knocked down or overexpressed (GEO study)

Genes (187):
DCN, IGFBP1, RNF141, RPL10, DNAAF10, IGFBP2, TAT, EEF1A1, SNRPB, RPS2, CLK1, TCN2, UOX, CPS1, INMT, RARRES2, IL1RN, COX7A2, APOM, APOE, JUND, ALDOB, HERPUD1, ALB, MIA2,
ACADM, FMO3, INPP4A, LBP, RPL5, RACK1, RPL13, RPS17, KMT5A, NPC1, STBD1, APOH, TPT1, AHSG, LPL, GSTM3, HAO2, RPS4X, AGXT, NDUFA7, TEF, RNASE4, CHCHD10, CD74, GNAI2,
RPL19, RPL27A, PIGR, HSD11B1, UQCRQ, APOA1, RETREG1, GABARAPL1, MT2A, RPL28, RBP4, RPL34, ADRB3, AGT, BTG2, RPL23A, CTSL, AFM, HGFAC, GNMT, RNF10, UGT1A10, NDUFV1, RBM17, FGA,
RPS27A, AHCY, CYP2E1, PLK3, RGS16, PCDHA12, CYP1A2, NUCLEOLIN, POLR2A, COX7C, GSK3A, MTARC2, PCP4L1, GSTT2, MPC2, HSD17B11, CD63, KNG1, RPS26, YBX1, PLA2G12A, HRG, RABAC1, TDO2, RPLP1,
U2AF2, MIA3, ACO2, APOC1, UGP2, RPS3, GNPNAT1, RPS23, RPS10, RPS11, ITIH2, AASS, RPL7, FLNB, SMOC1, HEBP1, GSTT1, RPL36, SGTA, PAH, H19, NAXE, GSTA2, RPS7, ANG,
COG6, RPL41, ABCC3, OGDH, GC, RPL37, NGEF, TRIM28, IDH2, RPL7A, RNF149, TENT5A, CYB5A, ACAA2, SLC2A2, RPL21, ALAS1, PON1, ARHGDIA, MT1A, CDO1, RAE1, APP, SUN2, DCLRE1A,
SCARB1, RPS5, SLC7A2, UBE2R2, RPS15A, RPS24, VAMP8, SERPINA6, FBXO21, APOC4, APOA2, HSPA9, RPS6, PCK1, RPL6, PTP4A1, SDHD, IGKC, GSTM1, ADH1A, NR1I3, ANXA6, HMGN1, RPS28, DNPEP,
RPL3, F5, EPN1, FDFT1, EIF1, LGALS1, ITIH3, NRBP2, ENPP2, CNN3, SLC23A2, RPL8

Experiment: POU1F1 MUT MOUSE GSE3129 CREEDSID GENE 1728 UP
